# GSE214931_2_v_0_temozolomide_human

Organism: Homo sapiens
Source: Harmonizome dataset RummaGEO Drug Perturbation Signatures
Set type: drug perturbation
Association: gene-drug perturbation associations by differential expression of gene following drug perturbation
Measurement: gene expression by RNA-seq

ln229 blm ko cell line untreated rep brain knock sample type transfection crispr/cas9 vs ln229 blm ko cell line treated rep brain knock sample type transfection crispr/cas9 temozolomide olaparib (RummaGEO, )

Increased expression (895):
CENPI, MBOAT1, PNMA5, IGFBP3, EXOSC2, ZMYND19, ELF5, FANCA, ELF3, PSMC3IP, ANAPC11, MXD3, GALE, MAPKBP1, KMT5A, GCH1, PLEKHH2, ROPN1B, PKMYT1, ASPG, TGFA, SKA3, CEP72, TRAF4, E2F3,
PRIM1, NLRP5, ZNF723, LRRC75A, MDM2, CEBPG, EGFL7, RCCD1, PIDD1, DNAJC21, ASS1, ELP6, IDH3A, NASP, RAMP1, FANCD2, FCHSD2, VRK1, ATAD5, CEP43, EBI3, ZNF473, SLC25A15, LRRC8C-DT, STK39,
C2orf72, XNDC1N, C5orf34, HAUS6, SENP5, PLAAT5, RFC3, C1QTNF1, LAPTM5, SUGP2, POLD1, ERI2, CDK2, MRE11, CARNS1, KMT5C, PXMP2, POLE3, ADSS1, CXADR, GDNF, PRLR, QTGAL, HES4, CNIH2,
SLC25A30, GEN1, CASP10, CIAO2B, TCP11L1, KIF15, RALGDS, ACER2, CDC42BPG, DHDDS, FBN3, FEN1, HMMR, PITHD1, CENPQ, GPX3, MINDY4, FDXR, TCEA3, KLF2, POLA2, E2F8, TNFSF14, HSPA12A, TRIML2,
XTBD1, DESI2, LGR5, RFWD3, PLEKHG3, NOD1, ARL14EPL, FBLN2, SMIM38, ARHGAP33, BTG3, DRC10, FANCG, THOC3, CNN1, GPSM2, PPIH, PSPH, PCLAF, FN3KRP, NGF, TBXAS1, PCDH12, CEP128, MCM7,
ITGAX, MCM8, SYTL1, CPXM1, PDSS1, CRLF1, CEP120, KCNT1, INHBB, RXFP3, HSD17B7, RGS9BP, RFC5, HOXB9, BRICD5, ARHGAP25, THAP10, LSM3, C4BPB, TAF5, WDR54, ARIH2, HAUS4, PDLIM3, POLD3,
ZGRF1, SRGAP2B, TREML1, SPATA31D1, CARMIL2, SHC4, LRIG1, TRIP10, MYO3B, CENPH, DOC2A, PYHIN1, SPTB, CDC25C, BCL2L14, ANXA8L1, SFXN2, DGKA, HAUS8, TRAF1, RASSF1, CEL, GUCA1ANB-GUCA1A, NCAPH, TOB1,
SPIN4, LSMEM2, ZNF850, SPHKAP, REXO2, SKA1, ICAM2, DUSP9, PRPH2, AURKB, FAM107B, DHFR, SIGLEC9, ALG10B, CCP110, CDPF1, RFC4, PLD6, MAD2L2, C12orf75, SNRPB, MORC4, RAP2A, CDC6, CCDC177,
TRAIP, MAT1A, ZNF829, ZWILCH, HPCAL4, FBF1, MCF2L, SLC7A8, LAMC2, WDR62, RAP1GAP2, KBTBD2, TCF19, EDA2R, OR7C1, PNPLA1, CCDC148, FBXO34, PRIMPOL, CACNA2D2, SLC26A6, DIAPH3, PINLYP, FXYD3, MAMDC4,
LAMC3, ACSL5, DDB2, GPC2, SMIM13, MYO1A, PADI3, SH3RF2, SHCBP1, HAUS5, HAGH, CCDC15, RNF103-CHMP3, CD22, LPL, CDK1, EI24, FLG, SCAPER, DEPDC1B, MTF2, LYAR, GJB4, PARP2, P2RX7,
MARCHF3, EXOSC8, WNT8B, KLHL12, GPAT2, DYRK3, MUC4, RMI2, IQGAP3, GPANK1, TENT5A, STAMBP, SH2D4A, APOBEC3D, WDR87, STRIP2, NEMP1, GCAT, TNNT3, DUSP10, SMIM33, GDF15, RNASEH2A, RAD54B, SPINK4,
ACBD7, SUV39H2, CFAP251, KIF23, MCM10, KIF20B, CKS1B, BARD1, PLCL2, PFKFB4, CKB, DNAJC9, IQCC, RAD51, FOXRED1, DBNDD2, KIF24, MAP3K7CL, CEP152, L2HGDH, ODF2, MIS18A, MYEOV, HSPA13, PARPBP,
DPY19L2, PLGLB2, E2F1, DRAXIN, OGFRL1, WNT9A, SPATA4, RHEBL1, FAM111B, CFAP20, NXF1, SLC43A3, RUMY4, CATSPERG, SLC10A1, UNC13D, CENPU, MS4A15, DTX4, MLH1, ATP6V0B, ABCA12, FRG2C, EZH2, FANCM,
KRT15, GCHFR, WDFY4, ATP2B4, PLN, RDM1, C1QTNF2, PSRC1, SPATA12, CAPSL, MMP1, BICDL1, CCNE2, OSBPL3, KRT7, KIAA0040, RAB29, POLR1B, MCM3, ATRIP, SIGLEC12, CLDN4, MPHOSPH9, NFATC2IP, ZNF90,
CRYBB2, MDK, THRB, APOL3, FBLIM1, ITGAD, CEP55, PPY, RFC2, NGFR, F13A1, ABHD1, LRR1, RRM2, DTL, CENPP, MYO19, ISL2, SLAMF7, SH3TC2, TTK, BUB3, KLF4, SLC25A5, ZNF551,
NAT8, TAS1R3, HJURP, TMEM41B, BMAL1, TIFA, CTSW, TIMELESS, UCP1, STMN1, DNMT3B, NTMT1, CHEK2, TICRR, SLC25A4, PPP1R14C, C3, TGIF1, TELO2, LIN54, MICB, DAPK2, CDCA7L, UCMA, GOLT1A,
SIGLEC10, TPD52, ITGAM, BGLAP, NECTIN4, TNFRSF17, ACP7, C21orf58, GADD45A, S100A3, TTF2, KDM7A, ARHGEF39, COL9A3, IL21R, SLC25A40, C5, INPP5D, PRKCH, PLA2G7, NEDD9, FBXO22, DOK7, EME1, CDCA4,
C4orf46, FBXO5, RBM17, ZNF718, CDT1, LYNX1, RUMY3, ARMS2, AMH, RAD18, TBC1D8, CKAP2L, CATSPER1, SMPDL3B, XDH, PELI1, ASF1B, AK1, TNFRSF13B, TACC3, TREM2, MYDGF, CRABP2, RASL10A, MAD2L1,
C1orf94, SDK2, EDN2, ZNF331, UMPS, DNA2, CABYR, HLA-DMB, CELA1, ZNF85, PTPN22, ZNF761, KNTC1, FGFBP2, CATIP, GATA5, FMNL1, NOTCH3, CHEK1, ZNF681, LGALS4, KRT17, SEMA3G, GPR50, IGDCC4,
P2RX5, GRPEL2, ZNF114, TLCD3B, TIGD3, RASSF3, GPN3, RAD51AP1, YPEL3, KCNK3, LIN9, CDC45, KRT6B, IL9R, INPP1, CD70, FNDC1, UCN2, HPS5, IVL, TRIM36, LITAFD, CDC7, CDK5RAP2, KLK8,
KLHDC7A, ZNF100, DEPDC1, SLC33A1, ATAD2, TOPBP1, NDC80, XBP1, ZNF695, TP53INP1, MRLN, PSTPIP2, NUDT15, SSX1, LGALS7B, ABCB4, SNCG, CHPT1, SLCO4A1, PTGR3, SERPINA1, CASZ1, ALDH7A1, IGF2, ZNF530,
MAPK13, FBXO27, ADAMTS7, PPEF2, ZNF519, TRIM3, ANKRD2, BORA, NELL1, ADORA2B, DENND3, TMEM107, NR2C2AP, TMEM119, TGFBR1, GUCY2C, GPR143, XRCC4, CLCA2, ADGRB1, GINS2, WNK2, BUB1B-PAK6, SGO1, CARS2,
TNFSF9, APLF, MUTYH, RNF114, CST7, XRCC2, PGF, PCSK9, DSCC1, CHRNA4, LHX4, FANCB, SERTAD4, MTFR2, TMEM106C, TOP2A, HOXA10, PBK, DHRS7, FKBPL, OTUD3, CD200R1L, WHRN, TDRD7, SLC38A3,
RPA3, TONSL, ARHGEF4, ARRDC1, TENM4, ATF3, PCNA, RUMY1, RRM1, SPAG1, WDHD1, ARHGAP44, AEN, NUP85, HTR3E, CCDC34, DENND2D, RNFT1-DT, DONSON, BRD8, SIVA1, ARHGEF19, CRYAB, PSAT1, RAD51C,
KRT86, ZIK1, GAMT, CSRP2, RHCG, MMS22L, ASB2, UCP3, RAD54L, CNTNAP5, SKA2, CAMKV, OIP5, ESCO2, DZIP1L, RRAD, APOBEC3B, GDPD4, RTKN2, CENPK, ARHGAP11B, E2F2, GPX1, TMC7, TROAP,
TDRKH, CLSPN, IQCJ-SCHIP1, TMEM255A, SLBP, GINS3, REXO5, NCAPD3, CTSV, DOK3, TMEM97, INKA1, MFSD2A, SH2D2A, GREB1, RHOB, SEMA3B, CHAC1, SPC25, LONP1, OPCML, RAX2, ITGA2B, PPM1D, HES6,
XKR5, ZP4, SFR1, PARM1, ANKRD1, ST6GALNAC2, TYMS, ZNF620, FIRRM, CENPL, IL11, CCDC51, ECT2, AGTR1, CDKN3, DHDH, MST1R, KIF22, APTX, DSN1, SCN2A, ZRANB3, DTYMK, HMCN2, CIP2A,
PCSK1, PLCXD2, CHAF1A, SLC1A7, MGARP, NCAPH2, EZR, DEDD2, FANCI, NEIL3, MELK, CEACAM1, ZNF536, NUDT1, AUNIP, RRM2B, KIFC1, TMEM154, APLP1, PDZK1, CNDP1, MANF, COMMD4, TUBA4A, HASPIN,
FAM111A, MUSK, SLC25A19, TRMU, NDOR1, SASS6, HROB, CCDC150, CENPM, CTPS1, BRIP1, KLLN, CHTF18, NOTCH4, ATL2, CDCA5, CD83, PEAR1, ADA, SPTBN5, MTHFD2, NKX3-1, ABI3, NCAPG2, DCLRE1B,
BRCA2, NANOS1, ABHD3, COL17A1, ITIH5, NLRX1, DNAJB13, PRIM2, TMEM38B, ZNF93, CD226, NUF2, COQ10A, NOSTRIN, RYR1, KLHL30, PRPF38B, CDCA2, SLURP2, GINS1, POU2F3, LRATD1, MARCO, SACK1H, RGS16,
TUBB2B, STX3, STOM, BTG2, FIGNL1, MAST2, MASTL, RTTN, RECQL4, CYSRT1, PMEL, PPP2R3B, BRME1, USH1G, USP1, PGP, CDC25A, RBL1, IGFBP2, NATD1, POLE2, DDIAS, TRIM24, TBP, ASRGL1,
RETREG1, EPB41L4B, CIB3, COL15A1, NOTUM, RPRML, ZNF367, CCDC77, CENPN, GINS4, PTPRR, CEP85, BATF3, KHDRBS3, IL36RN, GMNN, APOB, KATNAL2, MGME1, PTPDC1, TSC22D3, UBE2T, CDCA3, PITPNM3, RELT,
EXO1, ADM, CENPW, CDCA7, ISYNA1, RBBP8NL, ACADVL, PRKAG2, GRHL1, ZWINT, GNA15, CHAC2, RTL5, CYP2C9, RNF19B, POC1A, MTBP, CBR3, ZNF28, NUSAP1, XRCC3, SIRPB1, NXN, TEDC1, TRIP13,
ACTBL2, PASD1, CEP192, UBALD2, GAS2L2, LHX2, DLK2, DEPDC7, PLK4, HSPA4L, H2AZ1, FHL2, SEMA3F, ELAPOR1, CYP1A2, SMOC1, GAL3ST3, SLFN11, PRR11, SYN1, IER5, RAPGEF3, MZT1, CCDC18, POLK,
MYL10, ORC6, RGN, EPS8L2, C7orf57, KIF26A, TMEM38A, POLE, ITIH2, HELLS, FAM25G, NFIL3, ZSWIM6, CPAP, CACNG5, ISOC1, LLGL2, RHNO1, SPC24, HSD11B1, DMBT1, SLC35E3, STIL, CEP135, DBF4,
MS4A1, WFDC10B, PRXL2A, BRCA1, MND1, MXD1, SULT1A2, WDR76, APOLD1, ERCC6L, CYGB, SAA2, MNS1, AMTN, NR4A1, CCNE1, THSD1, AKR1B10, PHF7, TMEM40

Decreased expression (655):
AADAT, ABAT, ABCC3, ABI2, ACAD9, ACER3, ACOX1, ACOX3, ACP2, ACP6, ACTG1, ACTR3, ACTRT3, ADAM17, ADGRL3, AFF3, AHCYL2, AK5, AKAP6, AKIRIN2, AKT3, ALDH1A3, ALDH5A1, ALDH9A1, ANGEL1,
ANGPT1, ANK2, ANK3, ANKH, ANKRD42, ANKRD44, ANTXR1, ANXA5, ANXA6, APCDD1L, APEX1, APPL1, ARB2A, ARHGAP21, ARHGAP31, ARHGAP42, ARHGAP9, ARHGEF25, ARID5B, ARL10, ARL15, ARL2, ARMC9, ARMCX1, ARMCX2,
ARMH4, ARSJ, ASAP1, ASB8, ASIC1, ASMTL, ASPH, ATF6B, ATP5F1A, ATP6V1B2, ATP7B, ATXN7L3B, B3GALT1, B3GALT2, B4GALNT4, BBS1, BBS9, BBX, BCAR3, BCAS3, BCKDHA, BEAN1, BHLHE41, BICC1, BLOC1S4,
BNC2, BNIP2, BTBD8, BTBD9, BTN3A1, BTN3A2, C14orf132, C1RL, C2CD2, C6orf120, CAB39L, CACFD1, CADM3, CALB2, CALD1, CAMKK1, CAPN2, CAPZB, CARD19, CARD6, CAV2, CC2D2A, CCBE1, CCDC106, CCDC107,
CCDC149, CCN2, CCNB3, CD2AP, CD99, CDH12, CDK5R2, CERS4, CFAP97, CHD4, CHIC1, CINP, CLDN11, CLSTN2, CMBL, CMTM3, CNTNAP3, CNTNAP3B, COG7, COG8, COL18A1, COL1A1, COL3A1, COL8A1, COMMD9,
COPG2, COQ8B, CPEB2, CPQ, CREBL2, CRYZL2P-SEC16B, CSMD1, CSTPP1, CTIF, CTXN1, CUL4B, CYB5D1, CYP4V2, DAB2, DBT, DCAF4, DCBLD2, DCTN2, DDAH2, DDX10, DDX3X, DENND2B, DENR, DEPTOR, DGLUCY,
DHFR2, DIP2C, DLX1, DLX2, DMRTA1, DNAAF9, DNER, DOCK1, DOCK10, DPCD, DPH1, DPY19L3, DPYD, DRP2, DTD1, DVL3, EBF1, ECM2, EFEMP1, EHD3, EHHADH, EIF4G3, ELMO1, ELOF1, EML1,
EML3, ENOX2, ENPP2, ENPP5, ENTPD1, EPHA3, EPHA5, ESRRG, EXOC4, EXOC6B, FAHD2B, FAM120B, FAM13A, FAM161B, FAM184B, FAM8A1, FAR2, FBN1, FBXL20, FBXO2, FBXO30, FBXO32, FBXW8, FER, FERMT2,
FILIP1L, FRMD6, FRRS1, FSBP, FTCDNL1, FUBP1, FXN, G0S2, GABARAP, GABRA3, GAPDH, GAS1, GAS6, GASK1B, GBP1, GBP2, GDAP1, GHR, GKN1, GLI1, GLT8D2, GLYAT, GMIP, GNG12, GNG2,
GNG7, GOLGA2, GON4L, GRIN2A, GRIPAP1, GSDME, GSPT2, GTF3C6, GXYLT2, H1-0, H1-2, H2AC6, H2BC12, H2BC21, H4C15, HADHB, HAND2, HEMK2, HFE, HIF1A, HMCN1, HMGA2, HNRNPH2, HOXC8, HOXD9,
HSD17B2, HSD17B4, HSD3B7, HSPA2, HTR7, HTRA1, ID4, IDH3G, IFI16, IFNA8, IFT140, IGF2BP3, IL1R1, IL31RA, IL33, IMPACT, INSYN2B, INVS, IRAK1BP1, IRF6, ITGA11, ITGB8, ITSN1, JAKMIP2, JAKMIP3,
JHY, KANK1, KATNIP, KBTBD11, KCNE4, KCNK17, KCNT2, KCTD18, KCTD3, KDM4C, KDM5B, KIAA0232, KIDINS220, KIF16B, KIF5A, KLF12, KLHL4, KLHL5, KMT2E, KMT5B, KRTAP1-5, L3MBTL3, LACC1, LACTB, LAMP5,
LCA5, LDOC1, LENG9, LEPROT, LHFPL6, LHPP, LIMA1, LINC02610, LINGO2, LMBRD1, LMF1, LNX1, LPCAT4, LRMDA, LRP1B, LRRN2, LRSAM1, LSM14A, LYPD1, LYST, LZTR1, MAGED1, MAGED2, MAGI2, MAML2,
MAML3, MAOB, MAP2K6, MAPK3, MAPKAP1, MAPRE3, MAPT, MBD5, MCCC1, MCRIP1, MEIS1, MEIS2, METAP2, METTL16, MIPEP, MLPH, MMAB, MMP16, MMP26, MOSPD3, MPP3, MSI2, MTMR2, MXRA7, MYOF,
NAIF1, NAP1L2, NAP1L3, NAPEPLD, NBDY, NBEA, NBR1, NCBP2, NCOA3, NCOR1, NDRG3, NDST2, NDUFS1, NEK6, NFE2L2, NFS1, NIPSNAP1, NKRF, NLN, NME1-NME2, NMT2, NQO1, NR2F1, NR2F2, NREP,
NRP1, NSMCE1, NT5DC1, NTNG2, NUB1, NUDT16, NUDT3, NXPE3, OR2L13, OSBPL1A, OSCP1, OSR1, PABIR1, PARD3B, PATJ, PAX6, PBLD, PBX2, PBXIP1, PCCA, PCDH18, PCDH9, PCDHA11, PCDHA12, PCDHA2,
PCDHB10, PCDHB12, PCDHB13, PCDHB14, PCDHB15, PCDHB16, PCDHB5, PCDHB8, PCDHGA1, PCDHGA10, PCDHGA2, PCDHGA4, PCDHGB1, PCDHGB2, PCDHGB7, PCOLCE, PCYT1A, PDCD4, PDE1C, PDGFRA, PEX11A, PEX19, PFKM, PGA3, PHF14,
PHF23, PHLDA1, PIANP, PICALM, PID1, PJA2, PKHD1, PKM, PLD2, PLEKHA5, PLEKHG2, PLXDC1, PMEPA1, PPP1R11, PPP3CB, PRB2, PRDM1, PRDM10, PRDM4, PRDM6, PRICKLE1, PRKACB, PRKAR1A, PRKCZ, PRR16,
PRR36, PRR7, PRRC2C, PTOV1, PTPN13, PTPN4, PTPRK, PWWP3B, PXK, QTMAN, RAB11FIP4, RAB12, RAB22A, RAB27B, RAB2A, RAB7B, RABEP1, RAG1, RAI14, RARB, RASL11A, RASSF8, RBFOX2, RBM46, RBMS1,
RBMS3, RELCH, REST, RFTN1, RIN2, RIOX2, RNASEL, RNF112, RNF125, RNF39, RORA, RPS6KC1, RSAD1, RSBN1L, RSU1, RTKN, RUFY1, RUNX2, S1PR2, SAMD11, SAMD15, SAMD5, SATB1, SBF2, SCFD2,
SCG2, SCN9A, SDCBP, SECISBP2, SEMA3C, SEMA3D, SEMA5A, SERGEF, SETD5, SFXN3, SH3BP5, SIM2, SIPA1L2, SKIL, SLC16A4, SLC17A5, SLC25A12, SLC25A22, SLC33A2, SLC35E2B, SLC4A3, SLC6A6, SLC9A9, SLCO2B1, SLFN5,
SLK, SMAD1, SMAD3, SMIM3, SNAI2, SOCS5, SOWAHD, SOX4, SPARC, SPART, SPATA6, SPESP1, SPG21, SPOCD1, SRSF1, SSPN, ST18, ST3GAL5, ST6GALNAC6, STMN3, STON1, SUOX, SUSD5, SYNE1, TAOK3,
TBX3, TCAF1, TCEAL4, TCERG1, TCF12, TCF7L2, TCIM, TCP11L2, TDRD3, TEAD2, TENM2, TET2, TEX29, TFDP2, TFE3, TGFB2, TGFBI, THBS1, THBS2, THNSL1, TIMM13, TKT, TLCD2, TLE4, TLK1,
TMEM144, TMEM167B, TMEM229B, TMEM8B, TMPRSS4, TMTC2, TNFRSF12A, TNFRSF21, TNRC6A, TNS2, TNS3, TOGARAM1, TP53BP1, TPM1, TPM2, TRIL, TRIM13, TRIM16, TRIM44, TRPC4AP, TRPM4, TRPS1, TSPAN9, TTC27, TTC38,
TTLL1, TUG1, TUT7, TXNRD1, TXNRD3, UBAP1, UBL3, UBTD2, UGDH, UGT1A8, UNC5C, USP6NL, UTP20, UTP25, VCF1, VMA22, VPS13B, VPS41, VPS52, VWA8, WDR48, XPNPEP1, XRRA1, XXYLT1, YPEL2,
YWHAZ, ZBED6, ZBTB33, ZC3H12B, ZC3H7B, ZFAND5, ZFP14, ZFP36, ZFP36L1, ZHX1, ZKSCAN8, ZMYND11, ZMYND15, ZNF134, ZNF155, ZNF174, ZNF175, ZNF18, ZNF225, ZNF235, ZNF25, ZNF285, ZNF286A, ZNF521, ZNF532,
ZNF608, ZNF624, ZNF827, ZNHIT6, ZSCAN2

Study: GSE214931
Link: https://rummageo.com/term-search?q=GSE214931
